Set: CRCGN016_MCF10A.TP53.M_24H:P09
Species: Homo sapiens
Database: Harmonizome dataset Carcinogenome Chemical Perturbation Carcinogenicity Signatures
Description: o-toluidine.hcl 11.03 um perturbation at 24 h in MCF10A.TP53.M (Carcinogenome)
Set type: small molecule perturbation
Association: gene-small molecule perturbation associations by differential expression of gene following small molecule perturbation
Measurement: gene expression by L1000 assay

Increased expression (18):
- SNAP25 (synaptosome associated protein 25)
- PPP1R13B (protein phosphatase 1 regulatory subunit 13B)
- DUSP11 (dual specificity phosphatase 11)
- PDLIM1 (PDZ and LIM domain 1)
- FGFR4 (fibroblast growth factor receptor 4)
- PRR7 (proline rich 7, synaptic)
- GFOD1 (Gfo/Idh/MocA-like oxidoreductase domain containing 1)
- RAB21 (RAB21, member RAS oncogene family)
- GNG3 (G protein subunit gamma 3)
- SCGN (secretagogin, EF-hand calcium binding protein)
- NSG2 (neuronal vesicle trafficking associated 2)
- ATP6V1G2 (ATPase H+ transporting V1 subunit G2)
- GABRA1 (gamma-aminobutyric acid type A receptor subunit alpha1)
- RSRC1 (arginine and serine rich coiled-coil 1)
- SNCB (synuclein beta)
- EXD3 (exonuclease 3'-5' domain containing 3)
- DOK4 (docking protein 4)
- SLC12A5 (solute carrier family 12 member 5)

Decreased expression (22):
VAT1, KRT14, CDC45, TRAPPC3, NRIP1, CAPN2, TLK2, PPP2R3C, ARPP19, REXO2, RPS5, MRPS15, SKAP1, CERS2, PPIC, YRDC, MED13, RPLP2, HIVEP1, MEAF6, RGN, ATP6V0E2
